# edrophonium chloride-1519

Organism: Homo sapiens
Source: Harmonizome dataset CMAP Signatures of Differentially Expressed Genes for Small Molecules
Set type: small molecule perturbation
Association: gene-small molecule associations by differential expression of gene following small molecule perturbation
Measurement: gene expression by microarray

Increased expression (98):
CNKSR1, FSCN1, NEK1, TMEM63A, COQ8B, CEP152, FOXN2, PDIA2, RBM5, LPXN, ENOX2, MGC12488, FAAP24, ESRRA, UPF3A, S100A11, SBNO1, OVGP1, CEP41, C1QL1, INHBA, CEP97, MEAK7, ADAMTS13, IFNA16,
PRODH, EGR1, EML2, NF1, SLC1A7, SYMPK, ATAT1, SCN1B, MST1, COL11A2, TPP1, PPP3R1, TBC1D2, NAA11, PICALM, APBB2, PPARD, SLC2A11, UGT8, IGHG1, TRMO, CDC14B, S100A9, SIGLEC15, HIVEP3,
AHNAK2, SLC39A9, FMO3, CAPN9, N4BP3, CACNA2D2, PSAT1, ACBD4, ARHGEF17, NEDD4L, MYOZ3, DNAJC4, TRIL, SLC2A9, ISG20, UBE3A, REM1, TNPO2, SOS2, WSB1, MRM1, HR, CTIF, SYK, IRS2,
CCL23, DHX34, GPR137, CD53, PILRB, MID1, ATP6V1B1, POU4F1, EXO5, TENT5C, VAC14, FADS2, SOX12, MTA1, CKMT2, ARHGAP26, RSU1, SCAI, TUBA3C, PARVA, RASGRP2, MR1, HCFC1

Decreased expression (97):
ZNF747, SLC41A3, GRPR, LRP5, C3, NES, TFF2, CST6, UBQLN4, ZNF76, JHY, EFNA3, DEAF1, LOC257152, TAF13, SLC3A1, SULT4A1, ATG16L1, SERPINA5, TRMT13, SLC16A2, COG4, SLIT2, GLI3, TMCC2,
NPL, SHARPIN, RAB30, IRF2BP1, PALS2, PPP1R3C, LRFN3, VCPIP1, RTL10, B4GALT2, MMP9, TWF2, USP20, ARC, CTSV, DNAJA4, RAB3D, TRAPPC13, UPP1, FUZ, RNASEL, FOSL1, FLT4, ELMO3, EEIG1,
KMT5A, ZNF480, H2AC14, PDPR, POM121, GRB7, TRAF6, PECR, CAMK1, CHST12, HEY2, TMEM184C, ZBTB44, C5AR2, PRSS16, NT5C, AKR1C3, GTF3C5, IFI35, KCTD20, KCNMB3, CCNT1, SPINK5, EFHD1, CNNM1,
EOGT, ARHGEF10L, FAM131A, TESK2, FSD1, QTRT1, SP1, WDR25, SIDT1, ACYP2, SLC2A8, RHBDD3, TBX19, S100A4, SMCO4, NT5DC3, PACS1, ODAD2, TRAPPC14, USP6, CLCF1, FOCAD
